Gene set: LJP005 PC3 24H-CGP-60474-0.04
Species: Homo sapiens
Database: Enrichr library LINCS L1000 Chem Pert
Set type: genes differentially expressed after treatment with a drug or compound
Resource: https://clue.io/

Up-regulated or higher (24):
ACP5, ID1, KRT19, GATA3, AGR2, TFF1, PAWR, CA12, SLC5A6, TRAPPC6A, P4HTM, PLAC8, MLPH, REG1A, LSM5, NPDC1, SLC7A8, ABCC5, CPB1, SRC, LAMP3, TBC1D9, TSPAN4, SCUBE2

Down-regulated or lower (42):
ABHD4, ALDH1A3, ATF5, C7, CCND2, CD14, CD163, CDA, CEACAM6, CPE, CRISP3, CSTA, CXCL8, DCN, DEFB1, FLRT2, FOXO4, GRAMD2B, GULP1, HEBP2, IGFBP5, IGHD, IGLJ3, KANK2, KLK6,
KYNU, LMO2, MEIS1, MGP, NPTX2, NR4A2, PTGDS, RPP38, S100A8, S100A9, SCGB2A1, SERPINF1, SLC2A5, SLPI, SNAP25, SPARCL1, VSIG4
